Isorotenone
Homo sapiens, Enrichr library LINCS L1000 Chem Pert Consensus Sigs

Set type: genes differentially expressed after treatment with a drug or compound
Resource: https://maayanlab.cloud/sigcom-lincs/#/Download

Up-regulated or higher (243):
MYH10 GPX3 EEF1A2 MGP NFE2L1 SOX11 THBS1 CPVL ZFP36L2 SAMD4A AEBP1 JUND AOC1 F12 S100A14 AREG ENO2 STC2 CSGALNACT2 SERPINA3 L1CAM IFIT1 CEACAM6 ASNS PROM1
SULF1 UCP2 ZNF277 TSPAN7 DENND1A MACF1 MS4A6A ID1 SUN1 SLC38A2 TSPAN4 SPRR2B PRR7 ACKR3 KRT7 HTATIP2 MET ZFAND1 PLK2 MPO ARPP19 CLIC3 MRPS16 FEZ1 PLAAT3
GAS7 MFAP5 MAGEA12 GRN CCL2 LY6E INAVA APOLD1 MMP11 DUSP22 S100A7 DDIT4 CCN1 ICAM1 ZNF185 AKR1C3 STK26 FXYD3 TNNT1 B4GALT6 TRIM29 PLN LBP CRIP1 TAC1
ISG15 SIDT2 MYO5A PENK WDR13 FADS3 S100A8 EGR1 S100A9 GUK1 TYRP1 CRISPLD2 DGAT1 TACSTD2 KLHL7 CLCC1 ATIC REG1A FBXO11 LMO3 VAT1 MYL9 DMBT1 TRIB3 TOMM20
SPRR1B PLCB1 GTPBP2 PCK2 SYNGR3 TNIP1 THOC7 LAGE3 LRRFIP1 NPEPL1 RARRES1 DEFA5 SLC7A5 CELF2 MSLN ATP2B1 SLC39A4 SLC38A1 ZNF365 CD55 SERPINE1 FOSB MAGEA3 ADAMTS1 CRISP3
FBLN2 SLCO3A1 WASF1 CEP57 TNNC1 ERBB2 EIF4EBP1 SCD E2F2 PCCB PSAT1 LTBP4 EIF1AY GGPS1 RAB11FIP2 MCOLN1 CDR2L NPY1R DKK3 PABPC4 COL11A1 SFXN3 ITGB4 LIPT1 NR2C1
OLFM4 AGTPBP1 RRAD PLCB4 LAMC2 ATF3 FLNA PAK1 ASPN NT5DC2 RMDN1 WDR45 GRIA2 DBN1 HSPA6 IER3 PDGFC IVNS1ABP KCNAB1 CYCS GGH ZIC1 ADIRF EIF1 ANXA6
GREM1 MAGEA6 RUBCN HSPB8 ASS1 METTL5 EMP2 BEX1 NINJ2 HEPH PRAME MYH11 EPHA3 CALB1 COMP RND3 GALNT10 RSL24D1 SOX4 AQP1 NSG2 DEPP1 NRN1 LTBP3 CCDC92
TSC22D3 DEFA6 PHGDH GALNT3 KLF4 PTPN2 RBM34 CLDN3 HP SORT1 TFF1 XPOT DST GPRC5A PNKP KYAT3 CYP1B1 SLC3A1 ITPR3 VEGFA CLEC3B KLF5 TIMM9 THBD FAM107A
LEFTY1 APOD SLC26A2 TKT CXCL12 ABCA12 ITGA4 RAB11FIP1 INHBA ARID4B HMGA1 NNMT PELI1 TSPYL5 SERPING1 CD1D MAN2B1 LPCAT1

Down-regulated or lower (245):
ABCA1, ABCC4, ACACA, ACVR1B, ADGRA3, AHSA1, AKAP12, ALOX5, ALOX5AP, ARHGAP25, ATP10D, ATP6V1D, ATP6V1G1, ATP7A, AUH, AURKB, B4GALT5, BASP1, BBOX1, BICC1, BIK, BLNK, CA2, CAMK1, CASP2,
CCDC86, CCT2, CD200, CD74, CDC23, CDH11, CDK1, CEACAM1, CEBPA, CEBPZ, CGA, CHI3L1, CILP, CKB, CLDN8, CLEC2B, CLEC5A, CLTC, COL1A2, COL3A1, COL4A5, COL4A6, COL5A2, COL6A3, COLEC12,
COPS7A, CPE, CPS1, CREB3L1, CSF2RB, CTSZ, CX3CR1, CXCL10, CXCL9, CYBB, CYP11A1, DCXR, DERL2, DHX29, DLG5, DLK1, DMD, DNAJA1, DNAJA3, DOCK10, DOCK4, DPYSL3, DUOX2, DYNLT1, EDRF1,
EGFL6, EIF5A, FABP4, FABP5, FBXO21, FCGBP, FGA, FGG, FHOD3, FLRT2, FOXO1, FPR3, G3BP1, GAL, GAS1, GASK1B, GATM, GBE1, GCNT3, GIMAP4, GJA1, GLUD1, GMPR, GNE, GNG11,
GOLM1, GSTT1, HACD3, HBB, HDAC1, HHEX, HIC2, HLA-B, HLA-DRB1, HMG20B, HOXB2, HPN, HS3ST1, HSD11B1, HSDL2, HSPA1A, HSPA2, HSPE1, IDH1, IDI1, IFITM3, IFNAR1, IGF1, IKZF1, IL17RB,
IL1R1, IQGAP1, IQGAP2, IRS2, ITGA6, ITGAM, KCNJ2, KIT, KLHDC10, KLK11, KRT18, LEF1, LGALS8, LHFPL2, LITAF, LPAR1, LPAR6, LSS, LTB, LYZ, MAF, MAGEB2, MAP3K5, MAPRE1, MARCKSL1,
MCCC2, MDFIC, MEIS2, MFAP1, MLPH, MME, MORC4, MRPS2, MRPS35, MSMB, MT1E, MTUS1, MYBPC1, NAP1L4, NAV2, NEDD4L, NFATC3, NID2, NLRP2, NQO1, NQO2, NR2F1, NRCAM, NRP1, NUP50,
NVL, P3H2, PAPOLA, PCTP, PDE4D, PDGFD, PEG10, PITX1, PLA2G7, PLEK, PLIN3, PLPP2, PLXNC1, PON3, PPARD, PRDX1, PRKCA, PRPS1, PRPS2, PSMD10, PTPRE, QDPR, QPCT, RAB14, RAB20,
RASGRP3, RBBP7, RBM47, RCBTB2, RGL1, RHOBTB3, RPS4Y1, SAE1, SCML1, SCML2, SEMA3A, SERINC5, SERPINB9, SLBP, SLC12A8, SLC16A1, SLC44A4, SMARCA1, SMCO4, SNTB2, SORD, SOX9, SPR, SRC, SRD5A1,
SRGN, STAC, STAP1, TBC1D4, TBX3, TBXA2R, TBXT, TCAF1, TFCP2, TREM2, TUBB4B, TWIST1, UBAP2, UBE2N, UBE3B, UNC13B, WASL, WLS, ZDHHC6, ZNF721
